depudecin-874
Homo sapiens, Harmonizome dataset CMAP Signatures of Differentially Expressed Genes for Small Molecules

Set type: small molecule perturbation
Association: gene-small molecule associations by differential expression of gene following small molecule perturbation
Measurement: gene expression by microarray

Increased expression (99):
ABCA12 ADRA1D AFAP1 ANK2 AREG ARMC6 ATXN3 CALD1 CARD9 CASP1 CASZ1 CBR3 CCDC69 CD68 CDC14B CEACAM7 CLDN1 CLUHP3 COL9A3 CSHL1 CTTN CXCL8 CYLC1 CYP39A1 DIP2A
DSCAM DSPP EBF2 EFNA3 EIF2S2 ELOA2 EPHX2 FILIP1L FLJ11292 GBF1 GK GPC1 HAMP HLA-E HSD17B6 ICAM1 IL1R2 KCND3 KCNJ3 KCTD7 KHDRBS2 KLF9 KLHL24 LAIR1 LIG4
LILRB3 LLGL1 LRRC40 MAP3K8 MAPK8IP3 MBNL3 MFAP3L MT1E MYCNOS MYT1L NLGN1 NR2C1 NT5M NUP88 OGFR OR2F1 OR7E156P PDE6C PDK2 PIK3CD PKD1L1-AS1 PKD2L2 PPARG PRKAA1 PTHLH
PTPRB PTPRF RAB3IL1 RASGRF1 RECK RECQL5 RFPL1 RPS6KA6 RUFY3 SIGLEC15 SIRAL2 SLC12A8 SOCS2 SORBS2 SPTLC3 TASL TEX261 TMC5 TMT1A TRAK1 TRIM10 USP34 VGF VIPR2

Decreased expression (98):
ABHD17B, ACVR2B, AP5S1, ARHGAP11A, ATP7B, BANP, BCL2L2, BICRA, BTBD2, C1orf56, CACNA1H, CAMKMT, CASD1, CBX8, CCZ1B, CDC42EP1, CLK4, COPS7B, CRABP1, CRTAP, DMTF1, DNAJC24, EEF2KMT, FRS2, GAN,
GDAP2, GLTP, GMEB1, GUSBP3, HAUS6, ING3, ITPRID2, JMJD1C, KATNBL1, KCNK15, KIAA0894, KMT5B, KPTN, LIN7A, LOC730101, LRCH3, MAP3K1, MCMBP, MIS18BP1, MRNIP, MRPL44, NAGPA, NDUFAF7, NHEJ1, OSGEPL1,
PCYOX1, PGPEP1, PISD, PPP4R3B, PROCR, PRRG2, PRSS22, PYCR3, QTRT1, QTRT2, RANBP17, REPS2, ROBO1, SDC3, SECISBP2, SGTA, SNHG3, SPAG1, SPIDR, SPON2, SREK1IP1, SUV39H2, TFAP4, TH, TMEM62,
TMPRSS3, TRIM16, TRMT11, TRPM4, URB2, USB1, USP6NL, VPS33A, VPS37C, WDR76, XKR8, XPNPEP3, ZBTB22, ZBTB39, ZBTB48, ZNF276, ZNF280D, ZNF33B, ZNF430, ZNF552, ZNF675, ZNF692, ZNF7
